# A-CA-04-2009(H1N1)_3Hour_None_GSE37571

Organism: Homo sapiens
Source: Harmonizome dataset GEO Signatures of Differentially Expressed Genes for Viral Infections
Set type: virus perturbation
Association: gene-virus associations by differential expression of gene following viral infection
Measurement: gene expression by microarray

Increased expression (300):
AMPH, MEX3C, CADPS2, RAB9A, CDK14, CDKN2A-AS1, SPAM1, PLA2G2A, GPIHBP1, LBR, C19orf67, APLF, SERPINF1, SLCO1B3, CXCL11, HFE, RGS11, PCDHB18P, KANSL1-AS1, CASP5, EXOC6, WSCD2, TPI1, OASL, PCDHB1,
LRPPRC, CFAP300, TNNI3K, HDAC11, RNF19A, CEACAM1, NLRP5, DYM, SETX, SFRP2, CCDC81, EPHA3, NOX1, OR13C4, REG1B, IL24, ADGRG2, LOC284926, VPS26C, DHRSX, RPLP0, ATP13A5, ZNF862, HIBCH, HPGD,
CASP4, FGD6, CDH18, PHETA1, FAM53B, SALL3, LOC100505711, MAPT, PLEKHG6, SCN5A, IFIT2, TLX3, IFNA21, CCDC198, TDP1, ALLC, CHST1, SFRP1, SHMT1, LOC220077, CHRNA9, CD101, PMAIP1, DIMT1, PTGER4,
HEPACAM, INTS6, TGM7, NBR1, CHIC2, PNMA3, TMEM72, INPP4A, ADAM29, STEAP1, TREML4, GLRA4, CCDC196, YPEL1, IFIT3, CCNDBP1, LRFN2, GPRC5C, SEC14L1, KIF6, UBE2E2, S100A12, CCDC60, TMEM11, CILP2,
BMP5, TSSK1B, FAM95B1, SH3GLB1, ARK2N, ELP4, SLC22A13, LOC90246, DTHD1, SLC6A7, SPATA18, SLC17A1, CH25H, RSPO2, AQP12B, SBSPON, GPR157, KRT16P2, ARHGEF6, ADGRE4P, GBE1, PDCD10, PCYT1B, LINC00442, USP32,
RHOU, MSH4, F7, IL12B, ZNF750, SERPINE1, DENND1A, SAP30L, MAP1LC3B, HEPN1, GALNT17, IGDCC4, WNT10A, IFNB1, SERPINA13P, FBXL22, EMC2, FCRL3, GJB6, KRT72, ANGEL1, NAV3, PRMT3, MYH2, KCNG4,
TRAPPC2B, C1R, IRAK4, ZEB2, CTAGE9, PLD2, OLFML3, SCUBE2, UBE2Z, KRTAP12-1, APOBEC3A, RSAD2, PATJ, LRRTM1, SCT, C8orf17, LOC100506675, OR1A2, SLC39A2, ZNF497, DRG1, LOC100507351, ARID3A, OSGIN2, RIPK2,
TNNT3, P4HA1, ABRA, SIAE, URB1, TSPYL5, WFIKKN2, FADS2, SOX2, ZDHHC14, GUCA2A, NOS2, KRT82, MTX2, OR6N1, TYR, PIANP, BRAF, PTPN3, ITPK1, ASIC3, LYPLA1, ATOH1, TYW2, RBM20,
RPS4Y1, DNAH6, GPR3, PRO2949, AFF2, CXCL10, TTC9C, POM121L1P, CALHM4, LOC100131510, APPBP2, UNC45B, CRMP1, LRTM1, LDB3, RRAS2, ZBTB44, KRTAP4-7, CFTR, IL10RA, RBP4, MAP1LC3C, LOC646471, PKD1L2, MSLN,
UPB1, CBARP, ACP7, BMP7, BMAL2, GRAP, ST6GALNAC1, OR1F1, SLC34A2, CLU, DYNC1LI1, CCL3L3, COXFA4L3, AP3S2, PRODH, RPL34, PRDX4, IGF1, ADGRE1, ZNF577, SP3, FGF17, MASP1, PCDH20, PRMT8,
GPR68, LOC284244, OCIAD2, RGS19, PKDREJ, OPHN1, RASSF2, LINC00477, ROBO2, WASHC4, SPTB, GPR17, OR2W3, CLINT1, CHRM2, RPSA, ANKRD1, MMS22L, DNALI1, RAB11FIP3, TMEM74B, LDHB, NXPE4, BCAR3, DEFB119,
PRO1596, GATA5, LCN1, ADIPOQ, TMEM61, TSSK4, INO80C, SDE2, RBMS3, VCF2, FCAR, RANBP9, C19orf12, HADHB, LRRC28, SPAG11B, VSIG2, ATP9A, C16orf54, SETBP1, NTNG2, DPYS, AVL9, AFF1, FDXACB1

Decreased expression (300):
DEMA1, FAM221B, HECTD2, DKFZP586K1520, CALD1, IRF4, ARHGEF17, RETREG3, AASDHPPT, FKBP10, NRBF2, PDE5A, LPAR1, VHLL, CDKAL1, CRB1, ARMC1, FUT9, ABCA1, FAM131A, OR4D5, MBD2, LINC00328, HOXB8, DOCK8,
MMADHC, PSMD11, NLGN4Y, TRMT61B, CDKN2B, PPP4R4, CYP4X1, DGKG, ANPEP, HSP90B1, ATXN7L3, SHBG, GLOD4, GTF2A1, HSPA8, EIF1AX, CYP2C18, DGKI, LINC00662, PNISR, ABCC12, PPP1CB, SNRPF, A1BG-AS1, ZBTB39,
TAGAP, FBXO9, EML1, CD99L2, STXBP3, CCDC66, TSPOAP1-AS1, LOC100133050, CHGB, SMAP2, TMX4, MIP, CDC7, KIDINS220, ZNF90, PATL1, CIBAR1, CCDC93, TAF5L, SLCO1B1, SOHLH1, SLC16A6, NKX2-1, CEACAM6, NECTIN4,
ZNF597, PCYOX1, ZSWIM5, ISCA2, ZNF121, NTF4, GEMIN4, KIFBP, TCF4, CA13, CSRP2, TRAK2, DLX2, RPL12, CALB2, SRGAP3, EXOSC6, LRMDA, APC, SIX4, ARHGAP11A, HNRNPH1, C17orf78, DPPA2, CA5B,
IGSF22, CYP2A7, GNPDA2, TRNAU1AP, SNRPN, DEPDC7, THRB, EEF1E1, PLPP4, STX2, ADIPOR2, DDX60, UHMK1, CLC, BFAR, FOXO4, KLHL10, CFI, YES1, BCL9, SEMA3F, APAF1, BACH1, MYO15A, LOC390705,
ZNRF4, PYGO1, FMNL3, RIC8B, MPP4, ACTG1, ENPEP, SLC19A3, BTNL9, MUC17, PEPD, PCDHB10, ADGB, RNF141, ZNF449, LOC100507165, SLCO1A2, EPCAM, SMAD5, SLIRP, UBQLN1, ZNF560, TNRC6A, MSL2, KBTBD3,
FXN, DDX55, UBE2K, LY6K, PNLIPRP2, SDCBP, FZD8, MN1, H4C16, C5orf34, DIAPH3, GTF2H4, VWA8, LYRM9, LOC400794, JMJD1C, CCDC7, PTPRC, HS3ST5, MRE11, NFYC, TXLNB, CNOT9, SDF2L1, DHX33,
TMEM144, PLCB1, DEFB126, PCSK5, HTATIP2, BEST3, CGA, MGC27345, SDHAP2, SSX4B, NEAT1, ZNF438, DMP1, WNT11, GAS2L2, GGT8P, NUP42, MCTP2, ANKRD35, SIDT1, FLJ30679, ERCC4, LEPROT, GGACT, GNB4,
ZNF439, TRMT13, CCDC70, MAS1, CNTN5, GPR26, LOC375196, SLIRP-OT1, LOC399716, TASP1, DERL1, ZNF71, EHBP1, SPATA4, TSPAN16, FBXL21P, SKA2, CALHM2, UBXN8, SCG2, ZNF700, ANKRD12, ERI1, SRD5A1, OTX2,
TPSAB1, KCNJ2, CPEB2, OTP, SLC25A35, WAPL, ZNF253, MGC24103, LINC00602, POMT1, EXOG, LTB4R, IL6R, ZNF764, OSR2, DHRS2, NOL10, LOC153811, M6PR, CKAP2L, HUS1, CROT, PLAAT1, IL18R1, LINC01590,
DR1, ST6GAL2, TBX20, EML6, SF1, RPTN, HCG18, WDR87, PLAGL1, GUCY1A2, SLFN13, ABCB5, COL20A1, PRSS50, PRMT5, ARL14EP, TRIM59, NXPE1, DUS4L, CCT4, RNF149, TFRC, SLC39A6, TRDN, RHAG,
PARK7, CNTN6, MCF2L2, UGT2A3, ASRGL1, TRAM1L1, ZMAT2, NCALD, C11orf58, IL9, ULBP3, ANOS1, ZYG11A, LINC00472, KL, SPATA24, SAG, SERPINB11, RNF43, BBS12, UBR1, SEC31B, CSTF2T, ZNF780A, OR7A10

Study: GSE37571
Link: http://www.ncbi.nlm.nih.gov/geo/query/acc.cgi?acc=GSE37571
